Organism: Homo sapiens
Source: Harmonizome dataset CMAP Signatures of Differentially Expressed Genes for Small Molecules
Set type: small molecule perturbation
Association: gene-small molecule associations by differential expression of gene following small molecule perturbation
Measurement: gene expression by microarray

Increased expression (99):
- INPP5K (inositol polyphosphate-5-phosphatase K)
- BLVRA (biliverdin reductase A)
- POGLUT2 (protein O-glucosyltransferase 2)
- TNFRSF21 (TNF receptor superfamily member 21)
- CRYZ (crystallin zeta)
- GOLM1 (golgi membrane protein 1)
- PIAS4 (protein inhibitor of activated STAT 4)
- QPCT (glutaminyl-peptide cyclotransferase)
- NR4A1 (nuclear receptor subfamily 4 group A member 1)
- PFN2 (profilin 2)
- FGFR1 (fibroblast growth factor receptor 1)
- PLS1 (plastin 1)
- FASTK (Fas activated serine/threonine kinase)
- PEX3 (peroxisomal biogenesis factor 3)
- SEC31B (SEC31 homolog B, COPII component)
- PLA2G4A (phospholipase A2 group IVA)
- KIF5C (kinesin family member 5C)
- APOM (apolipoprotein M)
- MPZL1 (myelin protein zero like 1)
- CEACAM4 (CEA cell adhesion molecule 4)
- CNTNAP1 (contactin associated protein 1)
- MARCKS (myristoylated alanine rich protein kinase C substrate)
- INVS (inversin)
- TNS1 (tensin 1)
- AMT (aminomethyltransferase)
- STXBP1 (syntaxin binding protein 1)
- CDK5 (cyclin dependent kinase 5)
- SWAP70 (switching B cell complex subunit SWAP70)
- VPS13A (vacuolar protein sorting 13 homolog A)
- NSFL1C (NSFL1 cofactor)
- TRIB2 (tribbles pseudokinase 2)
- NPDC1 (neural proliferation, differentiation and control 1)
- PHLDA3 (pleckstrin homology like domain family A member 3)
- PLD2 (phospholipase D2)
- STAM2 (signal transducing adaptor molecule 2)
- NXT2 (nuclear transport factor 2 like export factor 2)
- SCAF4 (SR-related CTD associated factor 4)
- ZNF14 (zinc finger protein 14)
- IL11 (interleukin 11)
- CEND1 (cell cycle exit and neuronal differentiation 1)
- RGL1 (ral guanine nucleotide dissociation stimulator like 1)
- ZCCHC24 (zinc finger CCHC-type containing 24)
- RECQL4 (RecQ like helicase 4)
- ECI2 (enoyl-CoA delta isomerase 2)
- F11R (F11 receptor)
- TMEM161A (transmembrane protein 161A)
- ANKMY2 (ankyrin repeat and MYND domain containing 2)
- TLN2 (talin 2)
- SERPINI1 (serpin family I member 1)
- GJB1 (gap junction protein beta 1)
- CRAT (carnitine O-acetyltransferase)
- MEF2D (myocyte enhancer factor 2D)
- ADD3 (adducin 3)
- HOMER1 (homer scaffold protein 1)
- NXPH3 (neurexophilin 3)
- RARA (retinoic acid receptor alpha)
- GLTP (glycolipid transfer protein)
- EPAS1 (endothelial PAS domain protein 1)
- NUCB2 (nucleobindin 2)
- TUFT1 (tuftelin 1)
- NFKB2 (nuclear factor kappa B subunit 2)
- RETREG1 (reticulophagy regulator 1)
- TPD52L1 (TPD52 like 1)
- PPP1R16B (protein phosphatase 1 regulatory subunit 16B)
- SOD2 (superoxide dismutase 2)
- DOCK4 (dedicator of cytokinesis 4)
- FUCA1 (alpha-L-fucosidase 1)
- NDRG2 (NDRG family member 2)
- SATB1 (SATB homeobox 1)
- SRD5A1 (steroid 5 alpha-reductase 1)
- WDR19 (WD repeat domain 19)
- PAFAH1B3 (platelet activating factor acetylhydrolase 1b catalytic subunit 3)
- EXPH5 (exophilin 5)
- PCYOX1 (prenylcysteine oxidase 1)
- CHST2 (carbohydrate sulfotransferase 2)
- TCF4 (transcription factor 4)
- C1orf21 (chromosome 1 open reading frame 21)
- BACE1 (beta-secretase 1)
- MIPEP (mitochondrial intermediate peptidase)
- DDAH2 (DDAH family member 2, ADMA-independent)
- CCSER2 (coiled-coil serine rich protein 2)
- HSDL2 (hydroxysteroid dehydrogenase like 2)
- CEP70 (centrosomal protein 70)
- FSCN3 (fascin actin-bundling protein 3)
- MCC (MCC regulator of Wnt signaling pathway)
- CD2AP (CD2 associated protein)
- ATP1B1 (ATPase Na+/K+ transporting subunit beta 1)
- AKAP13 (A-kinase anchoring protein 13)
- CREB3 (cAMP responsive element binding protein 3)
- GCH1 (GTP cyclohydrolase 1)
- DYRK3 (dual specificity tyrosine phosphorylation regulated kinase 3)
- KLF6 (KLF transcription factor 6)
- GLRX (glutaredoxin)
- BMAL1 (basic helix-loop-helix ARNT like 1)
- SEMA3A (semaphorin 3A)
- CAMSAP2 (calmodulin regulated spectrin associated protein family member 2)
- HECTD4 (HECT domain E3 ubiquitin protein ligase 4)
- GJD2 (gap junction protein delta 2)
- DOP1A (DOP1 leucine zipper like protein A)

Decreased expression (100):
- PTPN7 (protein tyrosine phosphatase non-receptor type 7)
- DOK2 (docking protein 2)
- LANCL2 (LanC like glutathione S-transferase 2)
- UNG (uracil DNA glycosylase)
- RPP40 (ribonuclease P/MRP subunit p40)
- IFRD2 (interferon related developmental regulator 2)
- PTPRCAP (protein tyrosine phosphatase receptor type C associated protein)
- MINDY3 (MINDY lysine 48 deubiquitinase 3)
- H2BC12L (H2B clustered histone 12 like)
- CAPN1 (calpain 1)
- JUNB (JunB proto-oncogene, AP-1 transcription factor subunit)
- MLST8 (MTOR associated protein MLST8)
- ENDOG (endonuclease G)
- RABGGTA (Rab geranylgeranyltransferase subunit alpha)
- NECAB3 (N-terminal EF-hand calcium binding protein 3)
- RGS19 (regulator of G protein signaling 19)
- COMMD10 (COMM domain containing 10)
- RWDD2B (RWD domain containing 2B)
- ASB13 (ankyrin repeat and SOCS box containing 13)
- TOE1 (target of EGR1, exonuclease)
- PSMB8 (proteasome 20S subunit beta 8)
- CAD (carbamoyl-phosphate synthetase 2, aspartate transcarbamylase, and dihydroorotase)
- HMG20A (high mobility group 20A)
- MRPS34 (mitochondrial ribosomal protein S34)
- TROAP (trophinin associated protein)
- GPRC5D (G protein-coupled receptor class C group 5 member D)
- MEPCE (methylphosphate capping enzyme)
- CASD1 (CAS1 domain sialic acid O acetyltransferase 1)
- AVEN (apoptosis and caspase activation inhibitor)
- DENND4B (DENN domain containing 4B)
- MPHOSPH10 (M-phase phosphoprotein 10)
- SLC38A10 (solute carrier family 38 member 10)
- LIAS (lipoic acid synthetase)
- CINP (cyclin dependent kinase 2 interacting protein)
- GMIP (GEM interacting protein)
- PNOC (prepronociceptin)
- SEMA4D (semaphorin 4D)
- POGLUT1 (protein O-glucosyltransferase 1)
- TMBIM4 (transmembrane BAX inhibitor motif containing 4)
- NUP93 (nucleoporin 93)
- PUS1 (pseudouridine synthase 1)
- ORM1 (orosomucoid 1)
- TMEM214 (transmembrane protein 214)
- SAC3D1 (SAC3 domain containing 1)
- CARD9 (caspase recruitment domain family member 9)
- UBE2NL (ubiquitin conjugating enzyme E2 N like (gene/pseudogene))
- PPARG (peroxisome proliferator activated receptor gamma)
- CLCN6 (Cl-/H+ antiporter 6)
- KCTD15 (potassium channel tetramerization domain containing 15)
- RCC1L (RCC1 like)
- DAZAP1 (DAZ associated protein 1)
- PPP1R13L (protein phosphatase 1 regulatory subunit 13 like)
- UBXN8 (UBX domain protein 8)
- DOLPP1 (dolichyldiphosphatase 1)
- CNPY3 (canopy FGF signaling regulator 3)
- USP16 (ubiquitin specific peptidase 16)
- SUN2 (Sad1 and UNC84 domain containing 2)
- ANKRA2 (ankyrin repeat family A member 2)
- CHKB (choline kinase beta)
- SCO2 (synthesis of cytochrome C oxidase 2)
- URGCP (upregulator of cell proliferation)
- FMNL1 (formin like 1)
- CD9 (CD9 molecule)
- THOP1 (thimet oligopeptidase 1)
- PIP4K2C (phosphatidylinositol-5-phosphate 4-kinase type 2 gamma)
- CISH (cytokine inducible SH2 containing protein)
- FAM216A (family with sequence similarity 216 member A)
- DBF4B (DBF4B-CDC7 kinase regulatory subunit)
- NDST2 (N-deacetylase and N-sulfotransferase 2)
- TINF2 (TERF1 interacting nuclear factor 2)
- PARN (poly(A)-specific ribonuclease)
- IMMT (inner membrane mitochondrial protein)
- ORC1 (origin recognition complex subunit 1)
- EZH2 (enhancer of zeste 2 polycomb repressive complex 2 subunit)
- ADI1 (acireductone dioxygenase 1)
- FBXW4 (F-box and WD repeat domain containing 4)
- MRTO4 (MRT4 homolog, ribosome maturation factor)
- TIAM2 (TIAM Rac1 associated GEF 2)
- FPGS (folylpolyglutamate synthase)
- COA7 (cytochrome c oxidase assembly factor 7)
- SLC43A1 (solute carrier family 43 member 1)
- CBFA2T3 (CBFA2/RUNX1 partner transcriptional co-repressor 3)
- PSTPIP1 (proline-serine-threonine phosphatase interacting protein 1)
- ANPEP (alanyl aminopeptidase, membrane)
- MCM5 (minichromosome maintenance complex component 5)
- CTDNEP1 (CTD nuclear envelope phosphatase 1)
- RPRD2 (regulation of nuclear pre-mRNA domain containing 2)
- MTG1 (mitochondrial ribosome associated GTPase 1)
- TTC27 (tetratricopeptide repeat domain 27)
- MNT (MAX network transcriptional repressor)
- UBL4A (ubiquitin like 4A)
- C1QTNF1 (C1q and TNF related 1)
- CTDSP1 (CTD small phosphatase 1)
- MAFB (MAF bZIP transcription factor B)
- NUP58 (nucleoporin 58)
- ZMPSTE24 (zinc metallopeptidase STE24)
- METTL1 (methyltransferase 1, tRNA methylguanosine)
- PRR14L (proline rich 14 like)
- SMG9 (SMG9 nonsense mediated mRNA decay factor)
- NFKBIA (NFKB inhibitor alpha)

Set: trichostatin A-1732
